karakoline-2203
Homo sapiens, Harmonizome dataset CMAP Signatures of Differentially Expressed Genes for Small Molecules

Set type: small molecule perturbation
Association: gene-small molecule associations by differential expression of gene following small molecule perturbation
Measurement: gene expression by microarray

Increased expression (98):
- ABLIM1 (actin binding LIM protein 1)
- ADISSP (adipose secreted signaling protein)
- ANXA2P3 (annexin A2 pseudogene 3)
- AP3S2 (adaptor related protein complex 3 subunit sigma 2)
- APOBEC3G (apolipoprotein B mRNA editing enzyme catalytic subunit 3G)
- BAIAP2 (BAR/IMD domain containing adaptor protein 2)
- BMP15 (bone morphogenetic protein 15)
- BMP7 (bone morphogenetic protein 7)
- BTNL3 (butyrophilin like 3)
- C4BPA (complement component 4 binding protein alpha)
- CACNA1I (calcium voltage-gated channel subunit alpha1 I)
- CEND1 (cell cycle exit and neuronal differentiation 1)
- CHPF (chondroitin polymerizing factor)
- CLDN7 (claudin 7)
- CLIP2 (CAP-Gly domain containing linker protein 2)
- CNTN1 (contactin 1)
- COX6A2 (cytochrome c oxidase subunit 6A2)
- CPNE7 (copine 7)
- CRAT (carnitine O-acetyltransferase)
- CREBZF (CREB/ATF bZIP transcription factor)
- CYP2A7P1 (cytochrome P450 family 2 subfamily A member 7 pseudogene 1)
- CYP4F12 (cytochrome P450 family 4 subfamily F member 12)
- DAPK3 (death associated protein kinase 3)
- DDO (D-aspartate oxidase)
- DDR1 (discoidin domain receptor tyrosine kinase 1)
- DLGAP4 (DLG associated protein 4)
- DNAJC6 (DnaJ heat shock protein family (Hsp40) member C6)
- DOK5 (docking protein 5)
- ELOA2 (elongin A2)
- ENPP1 (ectonucleotide pyrophosphatase/phosphodiesterase 1)
- EPN2 (epsin 2)
- EPS8L1 (EPS8 signaling adaptor L1)
- FASLG (Fas ligand)
- FCAR (Fc alpha receptor)
- FLT1 (fms related receptor tyrosine kinase 1)
- GADD45G (growth arrest and DNA damage inducible gamma)
- GALNT3 (polypeptide N-acetylgalactosaminyltransferase 3)
- GTF2A1 (general transcription factor IIA subunit 1)
- GTPBP1 (GTP binding protein 1)
- GUCY1A2 (guanylate cyclase 1 soluble subunit alpha 2)
- HDAC7 (histone deacetylase 7)
- HFE (homeostatic iron regulator)
- HIVEP2 (HIVEP zinc finger 2)
- HOXA11 (homeobox A11)
- HOXC11 (homeobox C11)
- IQSEC1 (IQ motif and Sec7 domain ArfGEF 1)
- KRT2 (keratin 2)
- LAG3 (lymphocyte activating 3)
- LMF2 (lipase maturation factor 2)
- MAF (MAF bZIP transcription factor)
- MLXIPL (MLX interacting protein like)
- MMP25 (matrix metallopeptidase 25)
- MTMR3 (myotubularin related protein 3)
- MX1 (MX dynamin like GTPase 1)
- NDRG2 (NDRG family member 2)
- NDST1 (N-deacetylase and N-sulfotransferase 1)
- NFATC1 (nuclear factor of activated T cells 1)
- NLRP1 (NLR family pyrin domain containing 1)
- NOP16 (NOP16 nucleolar protein)
- NPR2 (natriuretic peptide receptor 2)
- NPY6RP (neuropeptide Y receptor Y6, pseudogene)
- NR2E3 (nuclear receptor subfamily 2 group E member 3)
- NR4A1 (nuclear receptor subfamily 4 group A member 1)
- NRF1 (nuclear respiratory factor 1)
- NTRK2 (neurotrophic receptor tyrosine kinase 2)
- NUP188 (nucleoporin 188)
- OLFML2B (olfactomedin like 2B)
- PAPSS2 (3'-phosphoadenosine 5'-phosphosulfate synthase 2)
- PCLO (piccolo presynaptic cytomatrix protein)
- PFKFB4 (6-phosphofructo-2-kinase/fructose-2,6-biphosphatase 4)
- PGGHG (protein-glucosylgalactosylhydroxylysine glucosidase)
- PKNOX1 (PBX/knotted 1 homeobox 1)
- PLD3 (phospholipase D family member 3)
- PLPP3 (phospholipid phosphatase 3)
- PMEL (premelanosome protein)
- PRELID3A (PRELI domain containing 3A)
- PRY (PTPN13 like Y-linked)
- PTPRN2 (protein tyrosine phosphatase receptor type N2)
- RB1 (RB transcriptional corepressor 1)
- RHBDF2 (rhomboid 5 homolog 2)
- RHO (rhodopsin)
- RNF39 (ring finger protein 39)
- RPGRIP1L (RPGRIP1 like)
- RPS6KA6 (ribosomal protein S6 kinase A6)
- RTEL1 (regulator of telomere elongation helicase 1)
- SCUBE3 (signal peptide, CUB domain and EGF like domain containing 3)
- SLAMF7 (SLAM family member 7)
- SORBS3 (sorbin and SH3 domain containing 3)
- SYNE1 (spectrin repeat containing nuclear envelope protein 1)
- TFF2 (trefoil factor 2)
- THAP10 (THAP domain containing 10)
- TNIK (TRAF2 and NCK interacting kinase)
- TPM1 (tropomyosin 1)
- TRD (T cell receptor delta locus)
- TRIM10 (tripartite motif containing 10)
- TRPC3 (transient receptor potential cation channel subfamily C member 3)
- TSPAN2 (tetraspanin 2)
- ZMIZ2 (zinc finger MIZ-type containing 2)

Decreased expression (99):
MON1B ABCA5 KDM7A PYHIN1 ZBTB25 ZFP37 CORO7 TTLL1 SLC15A3 LAMP5 IFNA14 SLCO1C1 IMPDH1 TBXAS1 FOXC1 ZFHX2 DGAT1 CBY1 RNASE3 CEMIP2 ERCC6L APOL6 CNN2 OR7E47P RPL13P5
SIGLEC9 HLA-DMB NPFFR1 FURIN ANKRD2 ADAM15 UAP1L1 EEF1A2 NIPAL2 NDE1 EMILIN2 PARG STRA6 CNR2 PPP4R3B SLC2A8 STAG3L4 LRRK1 H1-6 NBR2 DDN USP36 SLC9A1 MUC3A CLCN2
RNF122 URM1 LRCH1 MCPH1 LLPH ERCC2 GALK1 CYP27B1 C14orf93 PADI1 KLK6 NINJ1 PNOC PRO2964 ERN2 IFI6 SNHG20 METTL8 TAF15 DBR1 PCDHGA10 WDR62 CIAO3 TIGD6 SMPD2
APBB3 LTBP2 EIF5A2 ARSB TMEM120B PPM1H KPTN FRMD1 DNAL4 RCAN3 EPX ACADSB PKIG ASPN IFT140 TAGLN CEP97 KDM8 SULT4A1 RHBDD3 A2M TUBA4B CASZ1 ZNF528
